Organism: Homo sapiens
Source: Harmonizome dataset Carcinogenome Chemical Perturbation Carcinogenicity Signatures
Set type: small molecule perturbation
Association: gene-small molecule perturbation associations by differential expression of gene following small molecule perturbation
Measurement: gene expression by L1000 assay

Increased expression (676):
CCDC92 STIMATE COMP LGMN COL11A1 CCL2 FKBP14 DUSP11 C5 CASP2 PROS1 MDM4 CADM1 ARPP21 RSAD2 ZNF280B IFI6 DNMT3A MORC3 XPNPEP3 AGK TMBIM4 TMEM50A MKNK1 EGF
ZMIZ1 KERA AIRIM COL14A1 GPR6 OMD HESX1 ACTR3B PDGFRL RLN2 RLF KRT86 BET1 PDYN TCP11 P2RY6 AGL PLA2G12A CDKN1B SLC5A6 USP29 MOGS TNFAIP6 DAZL THSD4
CA5B CHRM5 TBC1D31 FLCN SLC9A7 ADAM9 XRCC2 CYB5R5 CELSR2 ZPBP TULP2 CD38 AP3M2 TPO RYR2 FBXL18 TMPRSS3 SP4 OAS2 TESMIN PTPRK HPCA SHCBP1L GTF2B DDX4
HTR2C KIF3A DGKB IL11RA CRABP1 SLC35A1 TRMT13 PIWIL2 GPR75 ZNF124 CDKL3 GNL3L RHAG NYX CEP97 GUCY1B1 GABRA4 IFT56 GDF10 NID2 PRR14L DOCK3 UNC50 ICE1 HTR6
FMOD GOLGA6B CYRIB KRABD4 CMKLR1 WNT7B CHN1 WRNIP1 CCL8 PILRA USPL1 SYN3 CLDN16 EGFL6 DIP2C BCAS2 RNF103-CHMP3 HGSNAT CRELD2 TMA16 TSGA10 GRIN2B ZNF500 GINS1 TMEM158
PAPOLG CDADC1 GRM2 PIGL GINS4 CACNA2D3 SOX5 DNM3 MC3R RBBP5 IFT38 CNNM1 TAS2R4 LIMS1 RFPL2 COL8A2 BMP4 NFATC4 FCGR3B MYO3A HIF1A HCAR3 TAS2R1 PARP11 THY1
MORF4L1 STEEP1 TBX4 NRGN VCPIP1 GCNT2 GPR88 SPANXB1 RLN1 OR3A1 CNKSR2 UBQLN2 FGFR2 SLITRK3 ZNF141 KIF26B SPTA1 HCN4 PLSCR2 ARC ANKRD37 FBXW10B MFF AGO1 ZNF804A
ASPN ANGPTL2 IL6 CPA4 NANOS2 LYRM9 NMBR FCF1 DNAI4 ACTL8 KCNA1 SEMA6B RDH14 GABRG2 PLAAT4 KCNJ14 SELENOF KLHL9 PPEF1 CALCR PMS2 SLC30A4 DIAPH3 TGFB3 NIPSNAP3B
IFIT2 TAF1 SSX3 SMNDC1 PJA1 ZNF587B TAF1A ATP6V0A2 LY6H CCN5 TRIM52 MIS18BP1 ARMCX5-GPRASP2 FOXO4 SACM1L XIAP HABP2 DRD1 VTCN1 NCDN OGN NUAK1 MAD2L1 KLHL29 TLR1
WWC3 PIGF KRT23 IFIT3 ZNF529 KISS1 ZNF37A SCGB1D2 TERT ADAM30 ST6GALNAC5 KCNA10 NFKBIE LPAR6 ANKRD7 SCN2B SLC27A6 ZNF174 KRTAP2-3 APOBR VPS54 SMG1 TSPAN31 SHOX GFI1B
TAF1B TRAPPC11 CD101 TCP10L RNF34 C3AR1 NEU3 DDN PLPP6 AMOT DPYD AMMECR1 WDR41 SLC2A10 RNF13 IL25 CLEC4E LDAF1 CCDC30 UGP2 PSG3 PAPSS1 PTGS2 HBE1 ANGPTL8
SIGLEC1 OPN1SW CCL7 BBX VEGFD TAS2R3 ISOC1 MAGEL2 CCR9 PDHA2 ADRB2 DHRS2 KCNJ4 IFT54 SH3GL3 B4GALNT1 PGK2 RPF1 ZNF652 ZNF318 LOC102723713 ZFYVE26 ROPN1B GHR ANXA4
F13A1 SEC14L5 FRMPD4 ZNF589 KRT32 CCT8L2 DGKI GSG1 CSGALNACT2 IFNG PRSS23 SPAM1 LALBA CACNG3 WIF1 PMFBP1 OPRK1 GPR63 OR2J3 RAP1A JPH2 CAPN9 MOSPD1 PSORS1C1 BTC
ADAMTS12 TMEM184C IL22 SLC5A2 POU4F2 GPR21 RNF111 DCAF4 PLXDC2 TSBP1 ASTN1 ZNF514 PTPRS HIPK1 CEPT1 BTN1A1 EFR3B RPGRIP1 DMAP1 MAG GRM6 E2F2 CAMKV CYLC2 SIGLEC9
IMPG2 CCR1 TMEM254 MMP1 CDON SUPT3H SPACA1 SV2B TMEM50B SEC14L4 MMP27 CRNKL1 APOL5 WDR73 EFHD1 FGL2 KCNK13 ADAMTSL4 HUNK DNAJC3 GABRP OR2J2 CD58 THBS3 MSL3
BCCIP BACE1 LILRB4 SLC7A2 TREM2 FAM76A TBR1 TRIM45 HPGDS PPP3R1 TOR1B OR7E24 LRRC8B DACT1 RCVRN ZNF75D SOX14 HRK PIK3C3 BRDT ITGAM TMSB15C PLEKHA2 LGALS12 ATXN10
LIN28A PCDH8 NLK RRP15 RIC3 CLN8 PDE5A DET1 MNDA RIGI CRISP3 VRK2 TNN TEAD1 GNGT2 DNAI7 TTC33 AKAP5 PTGER2 SPDEF GRM5 GPR173 RYR3 SHOX2 H2AP
SPATA17 SPON2 CD200R1 GET1 ZNHIT6 MXRA5 SYTL2 CFAP69 MAGEA8 RTP4 RSPH6A FMO1 MEF2C PENK RGS9BP LIFR CEP83 FCGR2A TIMM8A CTAGE1 ADAMTS6 ENC1 CCN4 KCNQ2 IMPG1
WASF1 OR1E1 DNAJA2 PTGFR AP4E1 SSX2 OVGP1 PLSCR1 CFAP43 GAS1 H2BC15 ZIC4 DNAI1 ETV3 PDE12 RNF17 CLDND1 PMCH PREPL OR1A2 ISLR GUCY1A1 GPR85 PSG7 CNPY4
RRAGB PPM1E MATN1 MMUT DNAAF8 YPEL1 PRH1-TAS2R14 NPY4R2 PSG11 ZBED4 IRAK4 COL5A1 HIRA IL4 GRM3 TAF5L RHD SLC9A2 COL1A2 GPR132 MCFD2 BTG4 KNTC1 FGF16 FN3K
GUCY2F LRIG2 TEX13B GPR19 SSX1 ADAM20 DTX3 IFIH1 GRK3 IL21 COL10A1 RGSL1 NDST3 PRR15L AKT3 PARM1 SYN2 TMED5 EBAG9 CCDC33 TEX13A RPGRIP1L DOP1B PSMA5 HTR1B
ERLIN2 PAK1IP1 MGAM2 PCDH11X NPVF PKDREJ LARP7 CD84 ETV5 ARPIN-AP3S2 FAM90A1 PSMA2 CRIM1 CYP7B1 H2BC11 ECM2 LY6G6C CCL4 ZNF74 IFT140 CHSY1 PTGDR RASGRF1 GSTCD MRPS17
NECAB2 HAT1 ZSCAN16 LRRC15 ZNF257 MAGEC3 SLC35A5 ZNF559-ZNF177 RFX3 PRND FZD1 CNTN6 BSN FCGR2B ASCL3 USP2 ICAM5 ALMS1 MYL9 PLPPR1 CD300C CROT F2RL2 NGLY1 PRDM5
A4GNT OPN1MW3 TAF11 PIBF1 MTF2 RXRG PAX4 VAMP7 FFAR3 PTGDR2 PDE10A TRHR ZNF84 WDR3 GCM1 CERT1 COL11A2 TSKS HSD17B6 TTC9 OBP2B FAM13B KCNA3 POU3F4 KIAA1614
EGR4 HS2ST1 BRWD1 PHF24 ZNF329 LIPF SLC5A4 ATP6V1C1 TAB1 BTBD8 GYG2 PLCH1 FRAS1 CALCOCO1 KIAA0408 GK2 MAP9 RNF170 C2CD2L LDOC1 TGIF2 VN1R1 ZFHX4 KLF8 DNAJB9
ACTR8 ZNF208 H2BC17 CLEC4A CDH8 PHF13 CRYZ KMO SLITRK2 ARHGAP8 BCOR DCAF13 FOXN1 LYZL6 SCN2A ASIC3 GABBR2 SLC28A3 VASH2 XCR1 ITGA8 MILR1 CHST12 RRH FGF4
RAB33A FAM110B RNF139 HMHB1 INHBC DRD4 GNG13 MBTD1 SERPINA5 CFAP45 CRISP2 OR11A1 KDM6A GFRA2 CHRM2 CLIC2 TSHR SLC22A13 SKIL RNF5 GDAP2 CEP15 CCR6 CPA2 PYHIN1
KCNB1

Decreased expression (291):
NUP85, CD320, ANXA2, ARFIP2, SDHB, KRT14, TNIP1, HSPB1, ETFB, AKT1, PLOD3, UFM1, FABP5, CD81, COG2, PFN1, POLR2I, DDIT4, OXA1L, MRPS7, TUBA4A, ADGRE5, PLK1, HSD17B10, GFUS,
FPGS, PAFAH1B3, STUB1, NFKBIA, CDCA4, JPT1, PSMD2, SORBS3, GNAI2, TKT, MT2A, NPLOC4, HGS, SAP30BP, ILK, GPS1, MRPL12, PUF60, GADD45GIP1, DERA, NAP1L4, MRPS2, SPAG7, ATP5PD, ABCF3,
PSMB1, MSMO1, TUFM, PTOV1, MRPL58, EXOSC4, P4HB, TWF2, MRPS16, HSPD1, DDB2, PLCB3, CLPP, USF2, FAM50A, UQCRC1, ZDHHC24, HARS1, MRPL23, ECH1, INTS3, EIF2B5, MZT2B, FSTL3, PPP1CA,
PGAM4, VAT1, PNKP, STX10, CABIN1, KIF2C, CDK4, PYCR1, TRIM28, HRAS, CIRBP, GYS1, SQSTM1, GRN, STXBP2, AXIN1, NAT9, NT5C, CEBPA, BLCAP, PMPCA, AMDHD2, CAPNS1, SMARCB1, RNF220,
COTL1, HNRNPAB, NHERF1, ERAL1, DYNC1H1, ATP13A2, TFDP1, PNPLA6, NME4, TRPC4AP, RBM42, MICALL1, POLD4, FDXR, CCT3, PSMB8, CSK, CDR2L, SIGIRR, COX6B1, BRMS1L, LASP1, DPP3, MGAT4B, RPL8,
ASF1B, COX8A, ATOX1, EDF1, PPP2R1A, DUS1L, SIRT7, ICAM3, ASL, RUVBL2, DHCR7, ANP32B, PSMD8, MAP3K6, CNN2, CLTB, SAE1, ITPA, THAP11, DCXR, ELL2, UCKL1, MMS19, PMF1-BGLAP, ARL6IP4,
CD151, SEC61A1, MSN, YIF1A, ATP5F1B, NHP2, ACTR1A, GIPC1, RIC8A, POLR2L, MVP, KIFBP, NT5DC2, RALGDS, HLA-DRB3, NDUFV1, TSPAN3, DCTD, DGAT1, WASF2, CARMIL1, PROCR, CARS2, NUDC, PSMC3,
EIF4H, UQCR10, HDHD3, UBE2S, MRPL30, LAGE3, SMARCD2, RPL18, BIRC5, AURKAIP1, TBCB, NIPSNAP1, DNM2, EIF4G1, AATF, MAPKAPK2, AP2S1, ATP5F1A, TECR, STAP2, PSMC5, KPTN, CALR, HACD3, B4GAT1,
SLC67A1, SHMT1, NAA10, TMED1, SLC38A12, RALY, FAH, ENO1, CENPX, PITPNM1, CASZ1, UBE2M, WDR1, WSB2, MAP1S, POLDIP2, MOGAT1, SYNGR2, CCT7, NSMF, TGFBR2, SOAT2, TUBB4B, EIF4A3, RSAD1,
PRPSAP1, SLC25A11, SH3GL1, KCTD2, HAUS4, CDC25B, FOSL1, SAC3D1, TIMP1, KLC1, C1QBP, RPS26, PHB2, ELAVL1, PYGB, PEBP1, VDAC2, IRX5, ENDOG, SDHAF1, MECR, MTX1, MALT1, TRIP10, TACC3,
GRINA, DPM2, MYDGF, USP5, ATP6V0B, MAPKAPK3, ECHS1, GPX4, HMG20B, CARM1, SNRPA, MAPK3, ARPC1B, ANO10, ACOT7, CDK5RAP1, AURKB, CLPB, ITPRID2, RUSC1, DTD1, PCBD1, PIGT, NME2, AP2M1,
MTG1, BTNL8, CIAO2B, PINK1, NDUFS3, GAK, CASKIN2, NDUFS8, ATP5F1D, CTDSP1, MED15, IFRD2, INPPL1, MZT2A, SIVA1, PLEKHM2

Set: CRCGN016_MCF10A.TP53.M_24H:N04
glycidol 101.3 um perturbation at 24 h in MCF10A.TP53.M (Carcinogenome)
